# alvespimycin-1638

Organism: Homo sapiens
Source: Harmonizome dataset CMAP Signatures of Differentially Expressed Genes for Small Molecules
Set type: small molecule perturbation
Association: gene-small molecule associations by differential expression of gene following small molecule perturbation
Measurement: gene expression by microarray

Increased expression (100):
ABHD3, ABHD4, ACADS, ADCY7, ADM, AKR1C3, ANXA2P3, ARG2, ARHGAP35, BAG2, BLZF1, BMP4, C1orf21, CACYBP, CASP7, CCNG2, CHORDC1, CREBZF, CSRP2, CTH, CTTN, DCTN1, DDIT4, DGCR5, DIO2,
DNAJA1, DNAJB1, DNAJB4, DSC2, EDRF1, ENPP4, FGFR2, FXR1, GTF3C3, HFE, HIBCH, HIKESHI, HMGCR, HMGCS1, HNRNPA3P1, HNRNPD, HSPA1A, HSPA4L, HSPA6, HSPH1, HTATIP2, IDS, IFT27, KCTD7, LINC03124,
LRRC14, MADCAM1, ME1, MED6, MGC12488, MKNK2, MLLT11, MXD4, NAP1L2, NBL1, NEK9, NF2, NR3C1, OGFOD2, OSBPL1A, P4HA2, PCDHB13, PDCD4, PMP22, PPID, PPM1E, PPP2R2B, PPP4R3B, RAD51B, RBM5,
RCAN1, RFPL3, RGS2, RPL10, SERPINF1, SERPINH1, SETD2, SH3BGR, SLC26A2, SLC5A3, SLC7A11, SLPI, SNAI2, SNAP23, SOS2, SSBP1, STIP1, TREX1, TXNIP, ZC3H7B, ZCCHC24, ZNF165, ZNF227, ZNF230, ZNF329

Decreased expression (100):
- RGS16 (regulator of G protein signaling 16)
- RIPK1 (receptor interacting serine/threonine kinase 1)
- CAPN15 (calpain 15)
- FAM30A (family with sequence similarity 30 member A)
- MID1IP1 (MID1 interacting protein 1)
- PCF11 (PCF11 cleavage and polyadenylation factor subunit)
- CCNE1 (cyclin E1)
- MAST3 (microtubule associated serine/threonine kinase 3)
- ADGRE5 (adhesion G protein-coupled receptor E5)
- BTBD2 (BTB domain containing 2)
- IGFBP4 (insulin like growth factor binding protein 4)
- CLDN9 (claudin 9)
- BACE1 (beta-secretase 1)
- QTRT1 (queuine tRNA-ribosyltransferase catalytic subunit 1)
- PAGR1 (PAXIP1 associated glutamate rich protein 1)
- SPATA2L (spermatogenesis associated 2 like)
- CISH (cytokine inducible SH2 containing protein)
- PROSER1 (proline and serine rich 1)
- FZD4 (frizzled class receptor 4)
- RPP25 (ribonuclease P/MRP subunit p25)
- KCTD15 (potassium channel tetramerization domain containing 15)
- ANKRD36B (ankyrin repeat domain 36B)
- TIPIN (TIMELESS interacting protein)
- SLC39A7 (solute carrier family 39 member 7)
- SOBP (sine oculis binding protein homolog)
- FHOD1 (formin homology 2 domain containing 1)
- FJX1 (four-jointed box kinase 1)
- PHLDA3 (pleckstrin homology like domain family A member 3)
- SLC6A14 (solute carrier family 6 member 14)
- TRAF5 (TNF receptor associated factor 5)
- HIVEP1 (HIVEP zinc finger 1)
- FOXJ2 (forkhead box J2)
- COA7 (cytochrome c oxidase assembly factor 7)
- KAT2B (lysine acetyltransferase 2B)
- MOGS (mannosyl-oligosaccharide glucosidase)
- C6orf47 (chromosome 6 open reading frame 47)
- SLC16A6 (solute carrier family 16 member 6)
- UBQLN4 (ubiquilin 4)
- SYTL2 (synaptotagmin like 2)
- P2RX5 (purinergic receptor P2X 5)
- CDC7 (cell division cycle 7)
- SMARCAL1 (SNF2 related chromatin remodeling annealing helicase 1)
- CNKSR1 (connector enhancer of kinase suppressor of Ras 1)
- TFRC (transferrin receptor)
- GRWD1 (glutamate rich WD repeat containing 1)
- EFNA3 (ephrin A3)
- NXT1 (nuclear transport factor 2 like export factor 1)
- SUZ12P1 (SUZ12 pseudogene 1)
- GMEB1 (glucocorticoid modulatory element binding protein 1)
- STEAP3 (STEAP3 metalloreductase)
- TWNK (twinkle mtDNA helicase)
- METTL8 (methyltransferase 8, tRNA N3-cytidine)
- ABHD18 (abhydrolase domain containing 18)
- MYC (MYC proto-oncogene, bHLH transcription factor)
- CROT (carnitine O-octanoyltransferase)
- TAF1A (TATA-box binding protein associated factor, RNA polymerase I subunit A)
- SLC37A1 (solute carrier family 37 member 1)
- TGFBRAP1 (transforming growth factor beta receptor associated protein 1)
- EEIG1 (estrogen-induced osteoclastogenesis regulator 1)
- TIMM50 (translocase of inner mitochondrial membrane 50)
- CAMTA1 (calmodulin binding transcription activator 1)
- C5 (complement C5)
- JUNB (JunB proto-oncogene, AP-1 transcription factor subunit)
- NFE2L3 (NFE2 like bZIP transcription factor 3)
- BAK1 (BCL2 antagonist/killer 1)
- PRKCD (protein kinase C delta)
- TPST1 (tyrosylprotein sulfotransferase 1)
- PAQR6 (progestin and adipoQ receptor family member 6)
- GFOD1 (Gfo/Idh/MocA-like oxidoreductase domain containing 1)
- FBXW7 (F-box and WD repeat domain containing 7)
- TMEM254 (transmembrane protein 254)
- SPHK1 (sphingosine kinase 1)
- DYNC2H1 (dynein cytoplasmic 2 heavy chain 1)
- MPI (mannose phosphate isomerase)
- OGFRL1 (opioid growth factor receptor like 1)
- RIBC2 (RIB43A domain with coiled-coils 2)
- RGS19 (regulator of G protein signaling 19)
- FAN1 (FANCD2 and FANCI associated nuclease 1)
- DCAF10 (DDB1 and CUL4 associated factor 10)
- FADS3 (fatty acid desaturase 3)
- PTPRE (protein tyrosine phosphatase receptor type E)
- JADE3 (jade family PHD finger 3)
- MRM1 (mitochondrial rRNA methyltransferase 1)
- DDX43 (DEAD-box helicase 43)
- OGDH (oxoglutarate dehydrogenase)
- CLASRP (CLK4 associating serine/arginine rich protein)
- TSEN2 (tRNA splicing endonuclease subunit 2)
- NUP62CL (nucleoporin 62 C-terminal like)
- PPP1R10 (protein phosphatase 1 regulatory subunit 10)
- CSTF3 (cleavage stimulation factor subunit 3)
- CEP85 (centrosomal protein 85)
- NFKBIA (NFKB inhibitor alpha)
- PHACTR4 (phosphatase and actin regulator 4)
- ZNF652 (zinc finger protein 652)
- SMAD7 (SMAD family member 7)
- EXO1 (exonuclease 1)
- ID1 (inhibitor of DNA binding 1)
- PARD6A (par-6 family cell polarity regulator alpha)
- DSE (dermatan sulfate epimerase)
- IER2 (immediate early response 2)
